Organism: Homo sapiens
Source: Harmonizome dataset Tahoe Therapeutics Tahoe 100M Perturbation Atlas
Set type: drug perturbation
Association: gene-drug perturbation associations by differential expression of gene following drug perturbation
Measurement: gene expression by RNA-seq

Increased expression (100):
STAT1 SRRM2 HSP90AB1 HSP90AA1 SET NCOA3 GAPDH PARP14 HSPA8 SP100 HUWE1 SLFN5 EEF2 MCL1 VCP APP DDX60L DYNC1H1 ENO1 HSP90B1 TXNRD1 IFIT2 ANKRD36C TOM1L1 DSPP
PLSCR1 DOCK5 HSPA9 ZNFX1 MYH9 RPS12 IFI6 CDK12 SPATS2L KMT2C ITGA2 SMYD3 KIF5B PMP22 SBF2 CEMIP ADAR ARHGAP5 VAV3 BAZ1A EPAS1 AHR NPM1 KDM2A RABGAP1L
OAS3 RPS6 SPTBN1 TC2N TRIP12 PNPT1 CTTN KIAA1217 SERPINA3 FNDC3A RPS3 MX1 ZC3HAV1 IFIT3 XRN1 EIF5 KTN1 SAMD12 CSNK1A1 NRP1 TPM3 PLK2 DNAJA1 DNAJC5 KPNA4
STIP1 DHX40 HIPK2 GPHN YWHAE AGAP1 RPS2 HNRNPU PNN CALR CANX USO1 LARP1 VEGFA EIF2AK2 EEF1A1 ATP2B1 USP47 SPTAN1 TOP2A DDX60 LIMCH1 ABHD17C NRIP1 MT2A

Decreased expression (100):
ZMYND8, LASP1, RPL23, HMGCS1, IGFBP5, TMSB10, INPP4B, RPL35A, GRB7, POTEF, PBX1, ZFP36L1, FTH1, TMEM123, ERBB2, PSMD3, MUC6, FASN, TMSB4X, TENM2, RPL34, PDLIM5, MLLT6, MYL12B, GNAS,
MIDN, YWHAB, P4HB, ACSS2, RAB2A, LMAN1, KRT8, CATSPERB, DNAH14, NAALADL2, ELOVL5, SHANK2, FADS2, RPS19, S100A6, DDX5, CCND1, GRB10, RPL19, ACTG1, MDK, VCL, NDRG1, NUCKS1, SLC25A36,
SOX4, SPINT2, PABPC1, S100A14, ALCAM, GATA3, TRPC4AP, MSMO1, RPS24, RPL12, BCAS1, SCD, PTPRN2, CHCHD2, CD164, PPDPF, HMGB1, GNB1, SLC38A1, CWC25, IDI1, PERP, TUBB, KAZN, CD24,
CNOT1, TP53INP2, TOB1, KIF16B, TMEM41B, YPEL2, DEK, RRBP1, EGR1, COPB2, RPS6KB1, BAIAP2L1, MARK2, MGP, MARCKS, MSI2, ARID5B, CCNI, RAB7A, HMGA1, TTC6, PRRC2B, MARCHF6, ACTN4, GSE1

Gene set: Pyridoxine (hydrochloride)_BT-474
Pyridoxine (hydrochloride) perturbation in BT-474 cell line (Tahoe Therapeutics)
